# Genes Down-Regulated In HD Grade 3 Markers In Human Caudate Nucleus (HG-U133B) GSE3790

Organism: Homo sapiens
Source: Enrichr library HDSigDB Human 2021
Set type: gene signatures collected for Huntington's disease research
Resource: https://www.hdinhd.org/

Genes (535):
ABHD12, ABHD12B, ABLIM2, ACAP3, ACE, ACSL6, ADAM23, ADCY1, ADCY5, ADD2, ADGRL3, ADRB1, AFF3, AGAP2, AGAP3, AKAP5, AKIRIN2, AMER3, ANKH, ANKRD33B, ANKRD34A, ANKS1B, AP2A1, APBA1, ARF3,
ARGLU1, ARHGAP20, ARHGAP32, ARHGEF7, ARL6, ARMCX4, ARMCX5-GPRASP2, ARPC5L, ARPP21, ASAH2, ASPHD2, ATAD1, ATCAY, ATL1, ATP2B2, ATP8A2, ATPAF1, B3GALNT1, B3GLCT, B3GNT2, B4GALT6, BCAT1, BCL11A, BCL11B, BCR,
BEND6, BMPR2, BRSK2, BRWD1, BSPRY, BTBD10, BTBD9, C1QTNF4, CACNA1B, CACNA1C, CACNA1E, CACNB4, CACNG4, CACNG8, CADPS, CALN1, CAMK1D, CAMK4, CAMKK1, CARMIL2, CARNMT1, CCDC34, CCDC6, CCDC88C, CCM2,
CCNY, CDH8, CELF2, CELF4, CELF5, CENPV, CFC1, CFC1B, CHMP3, CHRM1, CIART, CLIP3, CNFN, CNIH2, CNKSR2, CNST, CNTNAP3, CNTNAP3B, CNTNAP3C, CPLX1, CPLX2, CPNE5, CPT1C, CRACDL, CSMD1,
CSRNP3, CTXN1, CXCL14, CYB5B, CYCS, CYP4X1, CYRIA, DAB2IP, DACH1, DACH2, DCC, DCLK1, DCLK3, DDX54, DENND1B, DGAT2, DGKE, DGKH, DGKI, DIO2, DIRAS1, DLC1, DLG2, DLGAP1, DLGAP3,
DLX6, DLX6-AS1, DNAJC12, DNAJC5, DOK6, DPP6, DPYSL5, DTNBP1, EFNA5, EFR3B, EID2, ELAVL1, ELMOD1, ENSA, EPB41L4B, EPHA4, EPHA7, EPHB1, EPHX4, ERICH3, EXOSC6, FAM162A, FAM168B, FAR2, FAT3,
FAXC, FBLL1, FBXL16, FBXL18, FBXL19, FBXO16, FBXO44, FGF14, FKBP11, FLT4, FOXP1, FOXP2, FRAS1, FRMPD4, FYRD1, G2E3, GABRA1, GABRA4, GABRB2, GABRB3, GABRD, GALNT17, GDA, GDAP1, GFOD1,
GFRA1, GJB6, GLCCI1, GLRB, GLT1D1, GNG7, GOLT1A, GPD2, GPR137C, GPR155, GPR158, GPR27, GPR85, GPRASP2, GRIA2, GRIA3, GRIN2A, GSKIP, GTF2H5, GUCY1A1, HABP4, HENMT1, HES5, HOMER1, HOOK1,
HS3ST4, HS3ST5, HS6ST2, HS6ST3, HUWE1, IDS, IGFBPL1, IL17RA, INPP4A, INSYN1, ISLR2, ITFG1, JAKMIP1, JPH1, JPH3, JPH4, JPT1, KCNA1, KCNA2, KCNC1, KCNC3, KCNH3, KCNIP2, KCNIP4, KCNMA1,
KCNQ5, KCTD1, KCTD4, KIAA1549L, KIF1A, KIF5A, KIFC2, KISS1R, KLHL13, KLHL29, KRT222, KSR2, LHFPL3, LHFPL4, LIN7B, LINGO1, LMTK2, LNP1, LNX1, LONRF2, LPCAT4, LPGAT1, LRATD1, LRP3, LRRC10B,
LRRC4B, LRRC4C, LRRC7, LRRC73, LRRTM1, MACROD2, MAGEE1, MAL2, MANEAL, MAP2, MAP4, MAP7D2, MAPK1, MAPK9, MARCHF4, MEG3, METTL9, MIAT, MICU3, MIR100HG, MPC2, MSANTD1, MTA3, MXRA7, MYO5A,
MZT1, NAPB, NBEA, NCEH1, NCS1, NDFIP1, NDFIP2, NDRG3, NDUFA10, NEDD4L, NEGR1, NETO1, NETO2, NEXMIF, NGEF, NME7, NOS1, NRIP3, NRSN1, NRXN3, NT5C3B, NTRK2, OAF, OBSCN, OCIAD1,
OCIAD2, OLA1, OLFM2, ONECUT2, OPRK1, ORAI2, OSBPL8, PACSIN1, PARM1, PCDH10, PCDH7, PCDHA1, PCDHA10, PCDHA11, PCDHA13, PCDHA2, PCDHA3, PCDHA4, PCDHA5, PCDHA6, PCDHA7, PCDHA8, PCDHA9, PCDHAC1, PCDHAC2,
PCP4L1, PDE7B, PDP1, PDPK1, PDPK2P, PDXP, PDZD2, PDZD4, PELI3, PGAP4, PGM2L1, PHACTR1, PHF20L1, PIANP, PITPNM3, PKIA, PLCXD2, PLEKHA6, PLPPR5, PLXNA4, PMEPA1, PNCK, PNKD, POU6F1, PPARGC1B,
PPP1R1A, PPP1R1B, PPP1R37, PPP1R9A, PPP1R9B, PPP2R2C, PPP4R4, PRAG1, PRICKLE1, PRKAA2, PRKAG2, PRKCB, PRKCE, PRKCG, PRLR, PRMT8, PRRT1, PRRT2, PTPDC1, PTPN5, PWWP2B, QSOX1, RAB11FIP4, RAB27B, RAB39B,
RAB40C, RAB6B, RAB9B, RABL6, RALGAPA2, RASD2, RASL10B, RBFOX1, RBFOX3, RBM20, REM2, REPS2, RERG, REXO1, RGS7BP, RGS8, RHBDD2, RIC8B, RIMS1, RIMS4, RNF103-CHMP3, RNF112, RNF123, RNF150, RNF157,
ROBO2, RPL27A, RPS6KA6, RTL5, RUNDC1, RUNDC3B, SAMD5, SAP30L, SCAI, SCN2A, SCN2B, SCN4B, SCN8A, SCRT1, SEMA6B, SEPTIN3, SERTAD4, SEZ6, SEZ6L2, SGIP1, SGPP2, SGSM1, SH2D5, SH3BP1, SH3RF2,
SHANK2, SHANK3, SHISA7, SHISA9, SLC16A14, SLC25A23, SLC2A13, SLC32A1, SLC35D3, SLC35F1, SLC35F3, SLITRK4, SLITRK6, SMIM10, SMIM10L2A, SMIM10L2B, SMOC2, SNCA, SNRPN, SNTG1, SNURF, SORBS2, SORCS1, SOWAHA, SPHKAP,
SPRED1, SPRYD3, SPTBN4, SRRM3, SSBP2, SSBP4, ST7L, ST8SIA3, STEAP2, STK32C, STMN3, STRIP2, STRN, STX1B, STXBP5L, SUSD4, SV2B, SVIP, SVOP, SYN2, SYNDIG1L, SYNE1, SYNGAP1, SYNPO, SYNPR,
SYT12, SYT3, SYT4, SYT6, SYT7, SYTL5, TAF4B, TANC2, TBC1D16, TBCD, TBL1XR1, TDRD9, TEF, TENM2, TESPA1, TIAM2, TLNRD1, TMEM121B, TMEM130, TMEM132B, TMEM132D, TMEM178A, TMEM196, TMEM200B, TMEM25,
TMEM63C, TMTC1, TPBGL, TPCN2, TPM3, TRAPPC6B, TRERF1, TRNP1, TTC7B, TTYH3, TUSC3, UBE2K, UBE2QL1, UNC13A, UNC5A, UNC5D, UNC79, UNC80, VAT1L, VPS13A, VPS53, VSTM2A, VSTM2L, WIPF3, WSCD2,
XKR4, YJEFN3, YPEL1, YWHAG, ZBTB45, ZCCHC12, ZCCHC18, ZDHHC23, ZNF385B, ZNF503

Study: GSE3790
